# ELN

Organism: Homo sapiens
Source: Enrichr library LINCS L1000 CRISPR KO Consensus Sigs
Set type: genes differentially expressed after knockdown, knockout, mutation or overexpression of the named gene
Resource: https://maayanlab.cloud/sigcom-lincs/#/Download

Up-regulated or higher (246):
A2M ABI2 ACADM ACOT9 ACVR1 ADGRA3 AHCYL1 AKAP7 ALCAM ANXA5 AP1S2 APLP2 AQP4 ARL5A ARMCX2 ARMCX3 ASAP1 ATP2B4 ATP6V1C1 ATXN1 BCL6 BEX4 BRINP2 CADM1 CAMKK2
CANX CAP2 CCN2 CD200 CD300A CD302 CD36 CD53 CD59 CD84 CD99 CDS1 CHI3L1 CHI3L2 CHL1 CILP CIT CLDN10 COMT CPB1 CPVL CRIP2 CTSO CTSZ CX3CL1
CX3CR1 CXCL14 CYBRD1 DEFB1 DHCR24 DHCR7 DIO2 DIXDC1 DLC1 DNAJA3 DNAJC16 DPP8 DRAM1 DRC9 DST EDEM3 EFHC1 EFR3A EGR3 EIF4G3 ELK3 EMP1 EMX2 ENG ENPP4
EXTL2 F13A1 FABP7 FADS2 FAM3C FAP FBN2 FBP1 FBXW11 FGF13 FGR FHL1 FMO2 FN1 FOXG1 FRY FZD6 GABBR1 GATM GDE1 GLIPR1 GNAS GRAMD2B GUCY1A1 HADHB
HLA-DMA HLA-DQB1 HLA-DRB1 HNMT IARS2 IDH2 IFT81 IGFBP5 IKBKE IMPA2 INPP4A IRF8 KHDRBS3 KIF2C KLF10 KMT5B KPNA2 KRT7 LAPTM4B LAPTM5 LDB2 LEPROT LHFPL6 LRIG1 LTF
LY86 LY96 LYPD1 LZTFL1 MAN2A1 MAP4K3 MAPK6 MAPRE2 MARCKS MCL1 MED13 MED24 MEF2C MEIS1 MERTK MMP2 MOXD1 MREG MRTFB MYBPC1 NES NFKBIE NOTCH2 NTRK2 OXR1
OXTR PAK1 PANK3 PBX1 PBX3 PCLAF PDE4B PDGFC PDLIM3 PDP1 PEA15 PHACTR2 PJA2 PLAGL1 PLAT PLCB1 PLPP3 PLPPR4 PLXNC1 PRNP PRR16 PTGIS PXDN RAPGEF4 RDX
RERE RGS4 RNASE1 RTN4 RUFY3 RXYLT1 S100A7 S100A8 S100A9 SDC2 SELENOP SELL SGMS1 SH3GLB2 SIRPA SIRT3 SLC15A2 SLC35E1 SLC9D1 SLIT2 SMAD1 SMARCA1 SMC2 SNRPB SNTB1
SORBS2 SOX11 SPAG16 SPARC SPATS2L SPINK2 SPOCK1 SPON1 SPRED2 SPTSSA SQLE SRC ST6GALNAC5 TACC1 TACSTD2 TAGLN TAGLN2 TBC1D9 TCF4 TCTN1 TEX2 THY1 TIMP1 TLK2 TLR4
TMEM259 TNC TNFAIP6 TNFSF10 TNS3 TRIM44 TRPS1 TSPYL4 TUBB2A TXNDC9 TXNIP UBE3B UGCG UTRN VCAN VPS72 YES1 YIPF5 ZNF264 ZNF512B ZNF652

Down-regulated or lower (246):
MMP12 CRP ITK RSAD2 CCL20 OASL NUP50 GCNT3 TPD52 ZIC1 PDE10A ISG15 GPX2 MKNK2 FA2H IFI6 SF3A3 RBPMS SRD5A1 CD40 GPRC5A CCL5 CA12 BIRC3 PSMB9
IFNG SERPINB1 MT1G LGALS3BP SLC12A2 CEACAM6 NR5A2 MBNL2 PGF NKG7 GATA6 KLF5 CDHR1 RABGAP1L DEF8 AVPI1 GPX3 KRT20 HERC6 CD3D DMTF1 VTN CHMP4A TSPAN8 ATP1B3
ELF3 CALML3 MUC2 IFITM1 TEAD1 PPP1R13B HSD11B2 NDRG1 TMEM87A IGFBP2 LYRM1 PLAAT3 PDZD8 MT1X MID1 IFI27 MAB21L2 DERA CRABP1 SPINK4 RAB29 ID3 ISG20 DNAJC3 LAMB1
PTP4A2 APOH NPTX2 UGT2B17 PLAC8 CXCL3 CYBA FTH1 HNRNPL SULT1C2 CHP1 SLC22A1 CACNA2D2 MRPL18 TAP1 TFPI2 CFH CDKN2C SLC26A3 E2F2 ADI1 DDIT3 STMN2 TAF13 MORC4
IFIT1 CEACAM7 ASNS TSPAN4 NEFH APOA1 TGDS FABP1 ARL14 GOLGA8H ZNF580 NUPR1 KCNK12 GALNT1 CLCA4 XCL1 SF3A2 RAP2A LCN2 MMP3 GSE1 NID2 PENK DHDDS MALL
EIF1AY BMP2 FERMT1 SELENBP1 CDH1 PPBP MT1M PRR5 S100P IGFBP1 SPINT2 TFF1 UGT2B15 NBL1 ADIRF SSR3 TMBIM1 MT1F AOC1 INA IGFBP6 PDCD4 LGALS4 RHOF TST
CRYBG2 CDH17 FOXO1 CALML4 PPDPF COL16A1 MMP1 CDKN1B PTGES ICOS MAF CCND3 PKP2 CXCL5 ID1 ALDH2 SNAP25 ASS1 SAFB2 OLFM4 TF ENOPH1 INSM1 CARD10 NTS
ST3GAL5 SLC2A1 MT2A CEACAM5 PON3 NEK3 RNF128 CACYBP TESC LEFTY1 PPCS TFDP2 REX1BD TUBA4A TCN1 CXCL9 COCH RBM34 SUPV3L1 CLC ALDH3A1 DUOX2 CXCL13 CLTB PVALB
LSM5 PSMB8 KLRK1 CDC20 KLRB1 ATP10B TM4SF4 FKBP11 PCK1 IFIT3 CES2 NSG1 NUTF2 HSPA2 MUC13 MX1 UPP1 CFTR CYP4F3 AOPEP EIF5A HERC5 BTG2 CTH UCHL1
APOBEC3G SPINK1 HOXB7 JUP CEACAM1 FCGBP PIR NEFM TAF10 AKR1B10 ARG2 P2RX5 ADGRG2 NVL PCOLCE2 SCG5 KRT19 TAX1BP3 AEBP1 ACKR3 MCAM
